# CPC006 MCF7 24H-ro 28-1675 ?-160.0

Organism: Homo sapiens
Source: Enrichr library LINCS L1000 Chem Pert
Set type: genes differentially expressed after treatment with a drug or compound
Resource: https://clue.io/

Up-regulated or higher (152):
UBQLN2, RNF34, NOX4, FERRY3, FOXC2, REG1CP, CRY2, CYP2W1, MAB21L1, PRY, KRT5, CAV2, CNTN1, KAT7, IFNGR1, ANKRD17, LAP3, CRTC3, CLN3, POU5F1P4, ZNHIT1, ACTG1, HIGD2A, CROCC, DCAF10,
DDX18, ADCY2, CPA4, AR, APOE, ALMS1, RSU1, HCRT, GRID2, PNP, CACNG5, STK10, CEP76, UBE2C, SMNDC1, FAM13B, PAX4, HIGD1B, CCL18, GPR107, SYNGR3, ANP32A, ARID5B, CDHR1, GREM2,
CRCP, ZNF84, CACNG4, IL17RC, PWP1, CFH, REEP5, ZNRF4, ADCYAP1, CASP4, AP2S1, PROS1, DNAJB4, PTK2B, ZNF93, COPS8, TBC1D1, ASRGL1, CCR9, APBB2, PPARG, TAF1A, DNMT3L, ARG2, PMM2,
ALDH3A1, KIF15, CALU, USP14, AKR1C2, TLCD3A, HOMER2, ESR1, FOXF1, CD209, HSD17B11, ZPBP, DCLK2, ASMTL, HEMK1, PLCE1, CTRB2, DTL, HSF1, POLR1HASP, EIF2B3, FRY, CELF3, DAPK1, CALM1,
BLOC1S1, ATP2B1, RPA2, SNCA, ZWINT, MISP, C2CD2L, INVS, GNL3L, CEP104, B4GALT1, CDH3, ERLIN1, COX16, ZNF839, BHLHE40, COL8A2, JUN, ZP2, ARID5A, NOX1, ADAMTS7, CNTN2, RRP8, CASP5,
AMDHD2, MAIP1, ACTL7A, CBLL1, C5, SPAG7, CPD, SLC25A13, ETV2, DICER1, AMACR, TRIM13, ADH5, DPM2, ADA, ALDH7A1, ZRSR2, HNF4G, ABCA6, MVB12B, ABCA5, KAZALD1, BAG4, CCL25, GLRX,
SIGLEC8, DUSP22

Down-regulated or lower (217):
ACTB, NIBAN1, DUSP14, CYP2D6, KEAP1, H2AC6, EGFR, DYNLL1, ADPRM, CHRNA4, TOR1A, DAPK3, ZNF443, ACTR5, CDC14A, GPM6A, ARHGAP28, COL5A1, CAPRIN1, AMD1, HOXC4, GPR161, COPB2, CYP21A2, DDX27,
APPBP2, FRAT2, BCL6, ATIC, DYNC1H1, CENPA, GABPB1, GAS7, PTK2, CES3, ALDOA, PPP1R13B, GRK3, NT5DC2, PRUNE1, P2RY2, PTPRC, ZDHHC6, ANXA3, BCAT1, TRAM2, FUT2, ST6GAL1, CDHR5, CLTC,
PAFAH1B3, DUSP3, TGFBR2, COPS5, DNAJC9, SATB1, ADH5, GABRG2, GPX7, ARHGAP26, PEX11A, CD86, CIAPIN1, MBTPS1, FOLH1, FUBP1, C22orf31, CASK, CDC16, ASTN1, AMH, APP, CADM4, CCT5, ASNS,
ACOT13, GNAS, CRYBB1, CALR, CYP1A1, C8A, CA12, ANKRD12, CDH18, ASB8, BBLN, GPLD1, IL1B, MYL9, LSR, AMBRA1, MRM2, ATP8B4, H2AC4, PPIB, ARL1, GUCY1A2, CNOT4, RNMT, CYP3A43,
AHCYL2, LAMA3, ALOX12, CD320, WASF3, CNOT3, ZC2HC1C, DCAKD, APAF1, CETP, CACNG2, ACOX1, CDK2, TIMM17B, CLSTN1, ANKHD1, CMPK1, ADSS2, CPNE3, GNB3, BFSP2, GGTLC2, ADAM3A, FLAD1, FERMT2,
SRC, TIMM10B, ALOX12B, DCAF16, KIFBP, CDKL5, CAPNS1, ADRB2, AGGF1, DDOST, H2BC5, ARMC9, CHI3L1, OXCT1, ADAM8, GDF2, ABCG1, PTPN13, GMNN, FXYD3, NENF, BACH1, GAP43, ATP6V1D, DBN1,
PPID, ADGRE3, HNRNPC, ADCY1, GUCA2B, TMEM109, NR2E3, COX6A1, CASQ2, ADAM5, CNOT2, FGF18, TEDC2, HPCA, CACNG1, NMRK1, SRPK1, GFI1B, PKIG, DKC1, GJB5, IKBKE, PAIP1, GNPAT, PHGDH,
CCL8, CCT7, SACK1E, FLJ11292, ADGRA2, CYP2C9, CDK17, FASTKD5, CD47, BABAM2, GHR, NOTCH1, SRPRB, BCAR3, COL4A6, FKBP14, COX5B, GPATCH3, HTR5A, RETREG1, STAT5B, TCF21, PLEKHJ1, ARMC8, BCL2L1,
CMA1, DUSP7, EIF5A2, CTNNA1, ACTA1, DNAJC1, MAPK9, RAB31, CR2, LAGE3, ABHD2, DLX4, EED, GML, DEGS1, ALAD, RABGAP1L
